Gene set: BRD-A18328003_GDC-0980_SKBR3_24_h_3.33_um
Species: Homo sapiens
Database: Harmonizome dataset LINCS L1000 CMAP Signatures of Differentially Expressed Genes for Small Molecules
Set type: small molecule perturbation
Association: gene-small molecule associations by differential expression of gene following small molecule perturbation
Measurement: gene expression by L1000 assay

Increased expression (139):
- 1060P11.3
- AHNAK (AHNAK nucleoprotein)
- ANKRA2 (ankyrin repeat family A member 2)
- ANXA11 (annexin A11)
- ANXA4 (annexin A4)
- ATP5MC2 (ATP synthase membrane subunit c locus 2)
- ATP9A (ATPase phospholipid transporting 9A)
- BNIP3L (BCL2 interacting protein 3 like)
- BTG1 (BTG anti-proliferation factor 1)
- CALCOCO1 (calcium binding and coiled-coil domain 1)
- CAMLG (calcium modulating ligand)
- CCNG1 (cyclin G1)
- CCNG2 (cyclin G2)
- CDC50B (cell division cycle 50 P4-ATPase accessory subunit B)
- CDKN1B (cyclin dependent kinase inhibitor 1B)
- CEACAM6 (CEA cell adhesion molecule 6)
- CEMIP (cell migration inducing hyaluronidase 1)
- CFD (complement factor D)
- CIRBP (cold inducible RNA binding protein)
- CPD (carboxypeptidase D)
- CRIP1 (cysteine rich protein 1)
- CRISP3 (cysteine rich secretory protein 3)
- CST1 (cystatin SN)
- CST3 (cystatin C)
- CTDSP2 (CTD small phosphatase 2)
- DAPK1 (death associated protein kinase 1)
- DDB2 (damage specific DNA binding protein 2)
- DEPP1 (DEPP autophagy regulator 1)
- DNAJC12 (DnaJ heat shock protein family (Hsp40) member C12)
- DRAM1 (DNA damage regulated autophagy modulator 1)
- EFNA1 (ephrin A1)
- EIF3D (eukaryotic translation initiation factor 3 subunit D)
- EIF3L (eukaryotic translation initiation factor 3 subunit L)
- EIF4B (eukaryotic translation initiation factor 4B)
- ELF3 (E74 like ETS transcription factor 3)
- ERBB3 (erb-b2 receptor tyrosine kinase 3)
- ESR1 (estrogen receptor 1)
- FAXDC2 (fatty acid hydroxylase domain containing 2)
- FOXO3 (forkhead box O3)
- FOXO4 (forkhead box O4)
- FXR1 (FMR1 autosomal homolog 1)
- FXYD3 (FXYD domain containing ion transport regulator 3)
- GALNT6 (polypeptide N-acetylgalactosaminyltransferase 6)
- GALNT7 (polypeptide N-acetylgalactosaminyltransferase 7)
- GARRE1 (granule associated Rac and RHOG effector 1)
- GAS1 (growth arrest specific 1)
- GCC2 (GRIP and coiled-coil domain containing 2)
- GDF15 (growth differentiation factor 15)
- GPNMB (glycoprotein nmb)
- GRB7 (growth factor receptor bound protein 7)
- GRN (granulin precursor)
- GULP1 (GULP PTB domain containing engulfment adaptor 1)
- H2AC6 (H2A clustered histone 6)
- HBP1 (HMG-box transcription factor 1)
- HEATR1 (HEAT repeat containing 1)
- HNRNPA1 (heterogeneous nuclear ribonucleoprotein A1)
- IGBP1 (immunoglobulin binding protein 1)
- IMPDH2 (inosine monophosphate dehydrogenase 2)
- IRS2 (insulin receptor substrate 2)
- ITGBL1 (integrin subunit beta like 1)
- KAT6B (lysine acetyltransferase 6B)
- KDM3A (lysine demethylase 3A)
- KLHDC2 (kelch domain containing 2)
- KLHL24 (kelch like family member 24)
- KRT19 (keratin 19)
- LCN2 (lipocalin 2)
- LOC100272216
- LTA4H (leukotriene A4 hydrolase)
- LXN (latexin)
- MAFF (MAF bZIP transcription factor F)
- MARCKS (myristoylated alanine rich protein kinase C substrate)
- MEIS1 (Meis homeobox 1)
- MGLL (monoglyceride lipase)
- MLPH (melanophilin)
- MSLN (mesothelin)
- MTUS1 (microtubule associated scaffold protein 1)
- MUC5B (mucin 5B, oligomeric mucus/gel-forming)
- MVP (major vault protein)
- MXI1 (MAX interactor 1, dimerization protein)
- MYL6B (myosin light chain 6B)
- MYLIP (myosin regulatory light chain interacting protein)
- NAP1L1 (nucleosome assembly protein 1 like 1)
- NDRG1 (N-myc downstream regulated 1)
- NEAT1 (nuclear paraspeckle assembly transcript 1)
- NET1 (neuroepithelial cell transforming 1)
- NOP53 (NOP53 ribosome biogenesis factor)
- NOTCH2NLA (notch 2 N-terminal like A)
- PAN2 (poly(A) specific ribonuclease subunit PAN2)
- PDGFC (platelet derived growth factor C)
- PERP (p53 apoptosis effector related to PMP22)
- PFDN5 (prefoldin subunit 5)
- PHF20 (PHD finger protein 20)
- PIK3IP1 (phosphoinositide-3-kinase interacting protein 1)
- PLAGL1 (PLAG1 like zinc finger 1)
- PLCB4 (phospholipase C beta 4)
- POLR1D (RNA polymerase I and III subunit D)
- PRKCH (protein kinase C eta)
- PRSS8 (serine protease 8)
- PTPN12 (protein tyrosine phosphatase non-receptor type 12)
- QARS
- QPCT (glutaminyl-peptide cyclotransferase)
- RAB13 (RAB13, member RAS oncogene family)
- RGS10 (regulator of G protein signaling 10)
- RPL14 (ribosomal protein L14)
- RPL36 (ribosomal protein L36)
- RPL4 (ribosomal protein L4)
- RPS14P3 (ribosomal protein S14 pseudogene 3)
- RPS27L (ribosomal protein S27 like)
- RSL24D1 (ribosomal L24 domain containing 1)
- RTN2 (reticulon 2)
- S100P (S100 calcium binding protein P)
- SAT1 (spermidine/spermine N1-acetyltransferase 1)
- SCGB2A1 (secretoglobin family 2A member 1)
- SCGB2A2 (secretoglobin family 2A member 2)
- SCNN1A (sodium channel epithelial 1 subunit alpha)
- SECISBP2L (SECIS binding protein 2 like)
- SH3YL1 (SH3 and SYLF domain containing 1)
- SLC35A3 (solute carrier family 35 member A3)
- SNHG32 (small nucleolar RNA host gene 32)
- SPDEF (SAM pointed domain containing ETS transcription factor)
- STXBP2 (syntaxin binding protein 2)
- SULT1A1 (sulfotransferase family 1A member 1)
- SVIL (supervillin)
- SYF2 (SYF2 pre-mRNA splicing factor)
- SYT1 (synaptotagmin 1)
- SYT17 (synaptotagmin 17)
- TANK (TRAF family member associated NFKB activator)
- TCF7L2 (transcription factor 7 like 2)
- TFAP2B (transcription factor AP-2 beta)
- TNFRSF10B (TNF receptor superfamily member 10b)
- TNNT1 (troponin T1, slow skeletal type)
- TSC22D3 (TSC22 domain family member 3)
- VAT1 (vesicle amine transport 1)
- VIM (vimentin)
- WASHC4 (WASH complex subunit 4)
- WDR45 (WD repeat domain 45)
- ZKSCAN1 (zinc finger with KRAB and SCAN domains 1)
- ZNF217 (zinc finger protein 217)
- ZNF277 (zinc finger protein 277)

Decreased expression (113):
HNRNPAB, AGT, GINS2, BST2, SRPRB, RRM2, SPRR1A, EZH2, ABAT, ME2, POP5, SFN, PLK1, IGKV1-5, MYCBP, JPT1, BIRC5, ZWINT, SLC35B1, CDC20, ADH1B, CCL2, LMO3, LBR, TUBA4A,
MYBL2, PARP2, TUBG1, GLIPR1, CD24, AKR1B10, CTPS1, TUBB2A, SLPI, NPY1R, CXCL13, SPINK1, MPZL2, CKLF, CCNA2, SLC27A2, SRM, CDC6, UBE2S, TUBB4B, LRRC59, HSPA1A, POLR3K, PNP, FABP5,
KRT6B, KPNA2, HSPH1, EFEMP1, TNFRSF12A, ID1, PTPRN2, SLC7A5, AKIRIN1, ALG8, HMGCS1, CYB5A, GATM, TPX2, KIF20A, PLAC8, SLC16A1, DNAJA1, AK1, C3, EIF4E, KRT6A, TMPO, NME1, TMEM97,
ENO1, DHRS2, COTL1, CDK1, S100A2, PDZK1, PPIC, KRT17, CYCS, KRT5, SPIB, CYP1B1, CDC42, S100A7, SCD, HACD2, ARPC5L, POU2AF1, SNRNP25, BMP2, PPP2R1B, HOPX, CORO1A, SDF2L1, ICMT,
FEN1, EBP, LIPG, MELK, DHCR7, MGP, HACD3, SKP2, GPX3, AURKA, CCND3, CDKN3, IGHD
